# LJP007 HA1E 24H-PHA-767491-3.33

Organism: Homo sapiens
Source: Enrichr library LINCS L1000 Chem Pert
Set type: genes differentially expressed after treatment with a drug or compound
Resource: https://clue.io/

Up-regulated or higher (80):
ABCB1, ABCF3, ABCG2, ADIRF, ADO, ANKRD11, APH1A, APLP1, AR, ARPP19, BEX4, BIRC2, BRD4, BTG3, CA11, CA2, CDC42, CHAC1, CHERP, CLU, COL4A6, CTSG, CXADR, CXCL11, DACH1,
DDIT3, DPH2, FAM110B, FOLR1, FOSL1, GABRE, GFOD3P, GPC4, GRN, GULP1, H2BC12, H2BC5, HMGA1, HSP90B1, HSPA1A, IL6R, IRF8, ITGA3, L1CAM, LOC283683, MALT1, MBOAT7, MINDY1, MMP3, NR4A2,
NRCAM, NSDHL, NUP210, PAN2, PER2, PLA2G15, PON2, POSTN, PRPF4, RAE1, RSL1D1, RTN2, SCG5, SF1, SIK1, SPON1, SRSF11, STAT1, STK17B, TBX3, TICAM1, TMEM158, TOB1, TPP1, UBE3B,
USP36, WT1, YTHDF1, ZNF331, ZNF91

Down-regulated or lower (164):
SERPINA1, MYH11, CEP15, BNIP3L, BTG1, C7, MUC5B, CALML3, KRT6B, YWHAH, COL1A2, MYBPC1, RPS6KA2, ITGBL1, SPRR1B, TMSB15A, S100A7, SFRP4, COL5A1, H1-0, COL5A2, TACSTD2, CSF2RB, LTBP2, DLC1,
KDELR3, SFN, DPYSL3, ANXA3, VWF, CEACAM5, CCL19, BMAL2, ACSL1, GFPT2, RBPMS, LOXL1, S100A9, EIF4G1, KCNS3, SDC2, GLRX, TNIP1, ACOT9, OLFML2B, UAP1, EGFR, PPP3CA, NIBAN1, SFRP1,
CSGALNACT1, KRT5, GYG1, NRN1, TUBB4B, SPRR3, RNASE1, RGS13, S100A2, TMPO, JCHAIN, TFAP2B, HOMER2, TAGLN2, GABRP, KLF2, PGM1, PSD3, COMP, S100A8, RDX, TCF4, TFPI, MTUS1, FILIP1L,
UGP2, SMYD2, ENPP2, COL3A1, STMN1, SEMA3C, H4C3, THBS4, F13A1, KRT6A, IDH2, CEACAM6, HPGD, ACTA1, SYNCRIP, LTF, TXNIP, ARG2, DEPP1, SERPINE2, PLPP3, CENPU, FXYD3, DCN, SPRR1A,
SRP9, APOD, CILP, SMARCC1, AEBP1, CD24, SPARC, PLAGL1, PAPSS2, BGN, CCDC92, SYNM, GBE1, SLC26A2, SMC4, FDFT1, CADM1, IGFBP5, AK4, KIF20A, VOPP1, SLIT2, DPYSL2, PPP2R3C, MYH10,
DLK1, BPIFA1, SCD, C4BPA, CCNA2, GTPBP8, HMGB2, SERPINA3, KRT14, TUBB, NAT1, WIPF1, GRB10, SPOCK1, NEK7, ASPN, BNIP3, ALDH1A3, FBN1, MGP, RARRES1, GLO1, SMS, FERMT1, SLC1A1,
DAPK1, MAN1A1, CREB3L1, UBE2C, IL32, PTGIS, IL1R1, SERPINE1, EFEMP1, TPM1, KRT17, HMGCS1, TUBB3, KCTD9
